CRCGN008_HEPG2_24H:J20
Homo sapiens, Harmonizome dataset Carcinogenome Chemical Perturbation Carcinogenicity Signatures

monoethylhexylphthalate 20.0 um perturbation at 24 h in HEPG2 (Carcinogenome)

Set type: small molecule perturbation
Association: gene-small molecule perturbation associations by differential expression of gene following small molecule perturbation
Measurement: gene expression by L1000 assay

Increased expression (22):
- ADRB2 (adrenoceptor beta 2)
- SUV39H1 (SUV39H1 histone lysine methyltransferase)
- MAMLD1 (mastermind like domain containing 1)
- CBR3 (carbonyl reductase 3)
- LOC122526780 (uncharacterized LOC122526780)
- CCNH (cyclin H)
- SMIM40 (small integral membrane protein 40)
- VGLL4 (vestigial like family member 4)
- KLHL9 (kelch like family member 9)
- MEST (mesoderm specific transcript)
- ZNF589 (zinc finger protein 589)
- TRIM13 (tripartite motif containing 13)
- PACSIN3 (protein kinase C and casein kinase substrate in neurons 3)
- KCNK1 (potassium two pore domain channel subfamily K member 1)
- CORO1A (coronin 1A)
- FSD1 (fibronectin type III and SPRY domain containing 1)
- CREB1 (cAMP responsive element binding protein 1)
- CEBPD (CCAAT enhancer binding protein delta)
- MAPKAPK5 (MAPK activated protein kinase 5)
- HEBP1 (heme binding protein 1)
- RMDN3 (regulator of microtubule dynamics 3)
- CTSL (cathepsin L)

Decreased expression (33):
LDHD, RPN1, IARS2, SLC35F2, HMGCS1, ALDH1A1, GDPD5, OXA1L, APOE, ALDH7A1, DECR1, COPG1, ST6GALNAC2, EDEM1, DNAJA2, PKIG, PSMB10, SBNO1, CHEK1, CARMIL1, STT3A, CHST8, CSF1R, KDM3B, RBBP4,
FUT5, ZAP70, FOXO4, SRSF9, KRT4, EIF4G1, PRSS23, SENP2
